# ACAA2

Organism: Homo sapiens
Source: Harmonizome dataset CM4AI KOLF21J CRISPRi Gene Perturbation Atlas
Set type: gene perturbation
Association: gene-gene perturbation associations by differential expression of gene A following perturbation of gene B
Measurement: gene expression by RNA-seq

acetyl-CoA acyltransferase 2. The encoded protein catalyzes the last step of the mitochondrial fatty acid beta-oxidation spiral. Unlike most mitochondrial matrix proteins, it contains a non-cleavable amino-terminal targeting signal. [provided by RefSeq, Jul 2008] (NCBI Entrez Gene Database, 10449)

Increased expression (211):
PDZRN4, TBC1D28, CLEC19A, MS4A4A, SLC6A17, HKDC1, DAND5, ANKRD33, OR52E5, IMPG2, TMPPE, TCN1, TTC29, TEX38, RGS11, TPBGL, GOLGA8N, SMIM45, APOB, ZNF560, TRIM74, GPR22, SIGLEC6, NANOS2, SDR9C7,
CSTL1, ENTHD1, SLC25A41, FOXA1, TMEM176A, TXNDC8, TRIM77, GPRC5D, LPO, KRTAP13-4, MEIG1, MPP4, CSNK2A3, SLC39A12, GNRHR, WNT8B, CTXND1, DLL4, PSCA, TMEM71, ZNF558, CXCL1, OTUD6A, RFPL3, COPZ2,
VWA5B2, RAX2, TAS2R60, ST6GALNAC2, ROPN1L, C3AR1, ZNF726, ERVW-1, MPIG6B, GARIN1A, TUBB8B, IHO1, ZNG1E, H4C15, WASL-DT, EXOC1L, TEX53, ERLN, KRT80, PKD2L1, CEMP1, CST11, KLHL34, P2RY2, SLC22A14,
PCDHA2, KLHL33, CBLN3, OR52D1, TLR1, GTSF1, DLK2, CNTN6, ZG16B, GATA5, FOXC1, SLC1A7, DNAAF19, SPATA31E1, BARHL2, NPHS2, ARL11, DRD2, SLFN12L, ACSM4, MCCD1, ISLR, ABCA13, POU3F2, P2RX2,
SLC36A3, AQP10, TPSB2, RORC, HSPA1L, OXGR1, GRIN1, CCL22, DUOX2, GP1BA, WDHD1, OR6X1, SMIM22, IGFALS, CPO, GML, HMGCS2, MLC1, EPGN, IGF2, UBXN10, RGS4, QRFP, DCN, PCDHAC2,
IL27, THEM5, ADRA1B, SDSL, GAS2L2, CLEC18B, PADI6, GOLGA8J, IL10RA, ABCD2, CLCA1, MUC7, TBX1, RHAG, ASAH2, TRPM8, BRI3, PDE7B, GDPD3, B4GALNT1, ADGRD1, GOLGA8M, DGKG, BST1, PRDM6,
ST8SIA2, S1PR1, FAM184A, CLDN23, GLRA3, DHX29, POLR1H, ASPSCR1, SNX30, GJB3, LDHC, ZNF79, CDA, NR4A1, TULP2, ZNF565, VTCN1, GJA4, ANGPTL7, DBF4B, RHOT1, MTNR1B, ASB13, RBM39, ACSM6,
GNPDA2, ZNF660-ZNF197, SLC9A7, TTLL9, ANXA9, SLC2A9, ACOX2, SUSD2, CCR9, PGP, SERPINA5, APOBEC4, NME5, MICALL1, HBP1, DYRK3, KLHL8, DLG1, ABCC4, RHPN2, SOX2, KCNS3, MAP3K4, SLC38A1, RPE,
ZFP82, PDSS1, DPAGT1, USP42, NAALAD2, ZNF514, HIP1, DOK4, GRM7, ATP6V1A, CALCOCO1

Decreased expression (107):
- C6orf163 (chromosome 6 open reading frame 163)
- EMCN (endomucin)
- CTRL (chymotrypsin like)
- INCA1 (inhibitor of CDK, cyclin A1 interacting protein 1)
- PCDHGA2 (protocadherin gamma subfamily A, 2)
- TSSK4 (testis specific serine kinase 4)
- OR52A5 (olfactory receptor family 52 subfamily A member 5)
- CAMK2B (calcium/calmodulin dependent protein kinase II beta)
- TMEM151A (transmembrane protein 151A)
- FGF8 (fibroblast growth factor 8)
- SFTPB (surfactant protein B)
- SGK2 (serum/glucocorticoid regulated kinase 2)
- ACAA2 (acetyl-CoA acyltransferase 2)
- CD177 (CD177 molecule)
- TMC3 (transmembrane channel like 3)
- MYL7 (myosin light chain 7)
- SPMIP10 (sperm microtubule inner protein 10)
- ZAR1L (zygote arrest 1 like)
- FCMR (Fc mu receptor)
- ZBED6 (zinc finger BED-type containing 6)
- CATSPERZ (catsper channel auxiliary subunit zeta)
- SMIM17 (small integral membrane protein 17)
- STMP1 (short transmembrane mitochondrial protein 1)
- VSTM2B (V-set and transmembrane domain containing 2B)
- CLEC4A (C-type lectin domain family 4 member A)
- DTX4 (deltex E3 ubiquitin ligase 4)
- RPL36AL (ribosomal protein L36a like)
- DZIP1L (DAZ interacting zinc finger protein 1 like)
- TPMT (thiopurine S-methyltransferase)
- RPS24 (ribosomal protein S24)
- ASB2 (ankyrin repeat and SOCS box containing 2)
- PGPEP1 (pyroglutamyl-peptidase I)
- JAK3 (Janus kinase 3)
- SSUH2 (ssu-2 homolog)
- PDIK1L (PDLIM1 interacting kinase 1 like)
- ZNF708 (zinc finger protein 708)
- ERGIC2 (ERGIC and golgi 2)
- NCBP3 (nuclear cap binding subunit 3)
- CRB2 (crumbs cell polarity complex component 2)
- RPL23 (ribosomal protein L23)
- SPATA20 (spermatogenesis associated 20)
- CMIP (c-Maf inducing protein)
- TIMM44 (translocase of inner mitochondrial membrane 44)
- SACS (sacsin molecular chaperone)
- FBXL18 (F-box and leucine rich repeat protein 18)
- CLNK (cytokine dependent hematopoietic cell linker)
- HSD17B6 (hydroxysteroid 17-beta dehydrogenase 6)
- BANF1 (barrier to autointegration nuclear assembly factor 1)
- TMBIM4 (transmembrane BAX inhibitor motif containing 4)
- ABI2 (abl interactor 2)
- REPIN1 (replication initiator 1)
- CFAP95 (cilia and flagella associated protein 95)
- CCS (copper chaperone for superoxide dismutase)
- AKAP7 (A-kinase anchoring protein 7)
- CCDC172 (coiled-coil domain containing 172)
- MRPL57 (mitochondrial ribosomal protein L57)
- SHISA9 (shisa family member 9)
- CCKBR (cholecystokinin B receptor)
- SYNCRIP (synaptotagmin binding cytoplasmic RNA interacting protein)
- MYO7A (myosin VIIA)
- TBX20 (T-box transcription factor 20)
- KISS1R (KISS1 receptor)
- CTF1 (cardiotrophin 1)
- CMKLR2 (chemerin chemokine-like receptor 2)
- ABI3 (ABI family member 3)
- VRK1 (VRK serine/threonine kinase 1)
- ACVR1 (activin A receptor type 1)
- SYAP1 (synapse associated protein 1)
- RSPH9 (radial spoke head component 9)
- ADSS2 (adenylosuccinate synthase 2)
- CPD (carboxypeptidase D)
- CFAP251 (cilia and flagella associated protein 251)
- RBMS3 (RNA binding motif single stranded interacting protein 3)
- SIX5 (SIX homeobox 5)
- CCDC125 (coiled-coil domain containing 125)
- RASA4 (RAS p21 protein activator 4)
- CCDC121 (coiled-coil domain containing 121)
- TNC (tenascin C)
- SDC2 (syndecan 2)
- PCYT1A (phosphate cytidylyltransferase 1A, choline)
- ANO7 (anoctamin 7)
- GINS4 (GINS complex subunit 4)
- CEP72 (centrosomal protein 72)
- MRPS34 (mitochondrial ribosomal protein S34)
- LITAF (lipopolysaccharide induced TNF factor)
- SCG5 (secretogranin V)
- FCGR2A (Fc gamma receptor IIa)
- AFP (alpha fetoprotein)
- NSUN7 (NOP2/Sun RNA methyltransferase family member 7)
- KANSL3 (KAT8 regulatory NSL complex subunit 3)
- NUP133 (nucleoporin 133)
- MSRB3 (methionine sulfoxide reductase B3)
- ANKZF1 (ankyrin repeat and zinc finger peptidyl tRNA hydrolase 1)
- LAMTOR4 (late endosomal/lysosomal adaptor, MAPK and MTOR activator 4)
- HECTD3 (HECT domain E3 ubiquitin protein ligase 3)
- KIF3B (kinesin family member 3B)
- GPR63 (G protein-coupled receptor 63)
- TMEM276 (transmembrane protein 276)
- BAMBI (BMP and activin membrane bound inhibitor)
- MRPL30 (mitochondrial ribosomal protein L30)
- CTSZ (cathepsin Z)
- THOC7 (THO complex subunit 7)
- ZNF219 (zinc finger protein 219)
- SPARCL1 (SPARC like 1)
- SGO2 (shugoshin 2)
- DNTTIP1 (deoxynucleotidyltransferase terminal interacting protein 1)
- NRBF2 (nuclear receptor binding factor 2)
